Organism: Homo sapiens
Source: Harmonizome dataset CMAP Signatures of Differentially Expressed Genes for Small Molecules
Set type: small molecule perturbation
Association: gene-small molecule associations by differential expression of gene following small molecule perturbation
Measurement: gene expression by microarray

Increased expression (100):
- FCMR (Fc mu receptor)
- ZNF606 (zinc finger protein 606)
- JAG1 (jagged canonical Notch ligand 1)
- ABHD3 (abhydrolase domain containing 3, phospholipase)
- HTATIP2 (HIV-1 Tat interactive protein 2)
- TSPYL2 (TSPY like 2)
- PMAIP1 (phorbol-12-myristate-13-acetate-induced protein 1)
- GON4L (gon-4 like)
- HSPA1A (heat shock protein family A (Hsp70) member 1A)
- DNAJB4 (DnaJ heat shock protein family (Hsp40) member B4)
- ZNF10 (zinc finger protein 10)
- FASTKD2 (FASTK mitochondrial RNA regulator 2)
- RHOQ (ras homolog family member Q)
- NR3C1 (nuclear receptor subfamily 3 group C member 1)
- SERBP1 (SERPINE1 mRNA binding protein 1)
- CACNG4 (calcium voltage-gated channel auxiliary subunit gamma 4)
- NGLY1 (N-glycanase 1)
- HSPA1L (heat shock protein family A (Hsp70) member 1 like)
- MLLT11 (MLLT11 transcription factor 7 cofactor)
- ATF7IP2 (activating transcription factor 7 interacting protein 2)
- WIPI1 (WD repeat domain, phosphoinositide interacting 1)
- MSL3 (MSL complex subunit 3)
- ZNF227 (zinc finger protein 227)
- PRSS16 (serine protease 16)
- ABHD4 (abhydrolase domain containing 4, N-acyl phospholipase B)
- HYOU1 (hypoxia up-regulated 1)
- FKBP14 (FKBP prolyl isomerase 14)
- DNAJA1 (DnaJ heat shock protein family (Hsp40) member A1)
- PGAP1 (post-GPI attachment to proteins inositol deacylase 1)
- HSPH1 (heat shock protein family H (Hsp110) member 1)
- CLK1 (CDC like kinase 1)
- ETV5 (ETS variant transcription factor 5)
- DDIT3 (DNA damage inducible transcript 3)
- GTPBP2 (GTP binding protein 2)
- INHBE (inhibin subunit beta E)
- PPM1E (protein phosphatase, Mg2+/Mn2+ dependent 1E)
- VLDLR (very low density lipoprotein receptor)
- P4HA2 (prolyl 4-hydroxylase subunit alpha 2)
- RNASE4 (ribonuclease A family member 4)
- TES (testin LIM domain protein)
- PCK2 (phosphoenolpyruvate carboxykinase 2, mitochondrial)
- MANF (mesencephalic astrocyte derived neurotrophic factor)
- SNAI2 (snail family transcriptional repressor 2)
- ST3GAL5 (ST3 beta-galactoside alpha-2,3-sialyltransferase 5)
- MORC4 (MORC family CW-type zinc finger 4)
- SP110 (SP110 nuclear body protein)
- NAIP (NLR family apoptosis inhibitory protein)
- HMOX1 (heme oxygenase 1)
- HLCS (holocarboxylase synthetase)
- PDIA4 (protein disulfide isomerase family A member 4)
- SGK1 (serum/glucocorticoid regulated kinase 1)
- DNAJB2 (DnaJ heat shock protein family (Hsp40) member B2)
- PLA2G3 (phospholipase A2 group III)
- ANXA1 (annexin A1)
- MED6 (mediator complex subunit 6)
- DNAJB9 (DnaJ heat shock protein family (Hsp40) member B9)
- USP34 (ubiquitin specific peptidase 34)
- RAD52 (RAD52 DNA repair protein)
- DDIT4 (DNA damage inducible transcript 4)
- TUBA3D (tubulin alpha 3d)
- OSGIN1 (oxidative stress induced growth inhibitor 1)
- ZNF329 (zinc finger protein 329)
- ZNF165 (zinc finger protein 165)
- HSP90B1 (heat shock protein 90 beta family member 1)
- SERPINH1 (serpin family H member 1)
- SLC7A11 (solute carrier family 7 member 11)
- SSBP1 (single stranded DNA binding protein 1)
- ERP44 (endoplasmic reticulum protein 44)
- ZMYND8 (zinc finger MYND-type containing 8)
- CHORDC1 (cysteine and histidine rich domain containing 1)
- NAP1L2 (nucleosome assembly protein 1 like 2)
- HFE (homeostatic iron regulator)
- CSRP2 (cysteine and glycine rich protein 2)
- HERPUD1 (homocysteine inducible ER protein with ubiquitin like domain 1)
- MAP1B (microtubule associated protein 1B)
- EDRF1 (erythroid differentiation regulatory factor 1)
- RGS2 (regulator of G protein signaling 2)
- ADM (adrenomedullin)
- SEC24D (SEC24 homolog D, COPII component)
- BMP1 (bone morphogenetic protein 1)
- HSPA4L (heat shock protein family A (Hsp70) member 4 like)
- CTH (cystathionine gamma-lyase)
- UBQLN4 (ubiquilin 4)
- SLC1A4 (solute carrier family 1 member 4)
- BMP4 (bone morphogenetic protein 4)
- CCNG2 (cyclin G2)
- FGD1 (FYVE, RhoGEF and PH domain containing 1)
- SEL1L (SEL1L adaptor subunit of SYVN1 ubiquitin ligase)
- POPDC3 (popeye domain cAMP effector 3)
- SDF2L1 (stromal cell derived factor 2 like 1)
- HSD17B7 (hydroxysteroid 17-beta dehydrogenase 7)
- DNAJB1 (DnaJ heat shock protein family (Hsp40) member B1)
- RDH11 (retinol dehydrogenase 11)
- NBL1 (NBL1, DAN family BMP antagonist)
- NUPR1 (nuclear protein 1, transcriptional regulator)
- HSPA6 (heat shock protein family A (Hsp70) member 6)
- TRIM2 (tripartite motif containing 2)
- SH3BGR (SH3 domain binding glutamate rich protein)
- MBNL2 (muscleblind like splicing regulator 2)
- ATP8B2 (ATPase phospholipid transporting 8B2)

Decreased expression (99):
- ACKR3 (atypical chemokine receptor 3)
- ADGRL2 (adhesion G protein-coupled receptor L2)
- AEN (apoptosis enhancing nuclease)
- ANKRD36B (ankyrin repeat domain 36B)
- AP4M1 (adaptor related protein complex 4 subunit mu 1)
- ARFGAP1 (ARF GTPase activating protein 1)
- ARL2 (ARF like GTPase 2)
- ARMC6 (armadillo repeat containing 6)
- BIK (BCL2 interacting killer)
- BRINP3 (BMP/retinoic acid inducible neural specific 3)
- C10orf88 (chromosome 10 open reading frame 88)
- CCDC92 (coiled-coil domain containing 92)
- CENPQ (centromere protein Q)
- CIAO3 (cytosolic iron-sulfur assembly component 3)
- COA7 (cytochrome c oxidase assembly factor 7)
- CORO1A (coronin 1A)
- COX16 (cytochrome c oxidase assembly factor COX16)
- CYP1A1 (cytochrome P450 family 1 subfamily A member 1)
- CYP26A1 (cytochrome P450 family 26 subfamily A member 1)
- DDX31 (DEAD-box helicase 31)
- DEAF1 (DEAF1 transcription factor)
- DUSP8 (dual specificity phosphatase 8)
- E4F1 (E4F transcription factor 1)
- EFHD2 (EF-hand domain family member D2)
- EGLN1 (egl-9 family hypoxia inducible factor 1)
- ENTPD5 (ectonucleoside triphosphate diphosphohydrolase 5)
- EPHA4 (EPH receptor A4)
- EPN3 (epsin 3)
- ERCC4 (ERCC excision repair 4, endonuclease catalytic subunit)
- ESRP2 (epithelial splicing regulatory protein 2)
- FA2H (fatty acid 2-hydroxylase)
- FJX1 (four-jointed box kinase 1)
- FMO4 (flavin containing dimethylaniline monoxygenase 4)
- FOXC1 (forkhead box C1)
- H2AC14 (H2A clustered histone 14)
- H2BC10 (H2B clustered histone 10)
- HCFC2 (host cell factor C2)
- HLA-DRB1 (major histocompatibility complex, class II, DR beta 1)
- ID1 (inhibitor of DNA binding 1)
- ID2 (inhibitor of DNA binding 2)
- IER2 (immediate early response 2)
- IFT22 (intraflagellar transport 22)
- IMP3 (IMP U3 small nucleolar ribonucleoprotein 3)
- IRX4 (iroquois homeobox 4)
- JUNB (JunB proto-oncogene, AP-1 transcription factor subunit)
- KCNJ3 (potassium inwardly rectifying channel subfamily J member 3)
- LINC00115 (long independently transcribed non-coding RNA 115)
- LRCH3 (leucine rich repeats and calponin homology domain containing 3)
- LRFN4 (leucine rich repeat and fibronectin type III domain containing 4)
- LRRC8E (leucine rich repeat containing 8 VRAC subunit E)
- METTL4 (methyltransferase 4, N6-adenosine)
- MID1IP1 (MID1 interacting protein 1)
- MNX1 (motor neuron and pancreas homeobox 1)
- MOCS3 (molybdenum cofactor synthesis 3)
- MT1H (metallothionein 1H)
- NCAM2 (neural cell adhesion molecule 2)
- NECTIN2 (nectin cell adhesion molecule 2)
- NFKBIA (NFKB inhibitor alpha)
- NUP42 (nucleoporin 42)
- P2RY2 (purinergic receptor P2Y2)
- PARD6A (par-6 family cell polarity regulator alpha)
- PARD6B (par-6 family cell polarity regulator beta)
- PCBP4 (poly(rC) binding protein 4)
- PCF11 (PCF11 cleavage and polyadenylation factor subunit)
- PMS1 (PMS1 homolog 1, mismatch repair system component)
- PRKCD (protein kinase C delta)
- PRMT7 (protein arginine methyltransferase 7)
- PRR15L (proline rich 15 like)
- RAMP1 (receptor activity modifying protein 1)
- RGS16 (regulator of G protein signaling 16)
- RGS19 (regulator of G protein signaling 19)
- RIBC2 (RIB43A domain with coiled-coils 2)
- RIC8B (RIC8 guanine nucleotide exchange factor B)
- RPS6KA1 (ribosomal protein S6 kinase A1)
- RRP9 (ribosomal RNA processing 9, U3 small nucleolar RNA binding protein)
- RTL10 (retrotransposon Gag like 10)
- SCO2 (synthesis of cytochrome C oxidase 2)
- SH2B2 (SH2B adaptor protein 2)
- SIDT1 (SID1 transmembrane family member 1)
- SLC16A6 (solute carrier family 16 member 6)
- SLC25A20 (solute carrier family 25 member 20)
- SLC35H1 (solute carrier family 35 member H1)
- SMAD7 (SMAD family member 7)
- SOBP (sine oculis binding protein homolog)
- TBCC (tubulin folding cofactor C)
- TEX264 (testis expressed 264, ER-phagy receptor)
- THOP1 (thimet oligopeptidase 1)
- TMEM254 (transmembrane protein 254)
- TPTE (transmembrane phosphatase with tensin homology)
- TRAF4 (TNF receptor associated factor 4)
- TRMU (tRNA mitochondrial 2-thiouridylase)
- TSEN2 (tRNA splicing endonuclease subunit 2)
- TULP4 (TUB like protein 4)
- TXLNG (taxilin gamma)
- UQCC1 (ubiquinol-cytochrome c reductase complex assembly factor 1)
- WDR4 (WDR4 tRNA N7-guanosine methyltransferase non-catalytic subunit)
- ZFC3H1 (zinc finger C3H1-type containing)
- ZNF124 (zinc finger protein 124)
- ZXDC (ZXD family zinc finger C)

Gene set: tanespimycin-947
